octreotide
Homo sapiens, Harmonizome dataset LINCS L1000 CMAP Chemical Perturbation Consensus Signatures

A homodetic cyclic peptide that has formula C49H66N10O10S2. (Chemical Entities of Biological Interest Ontology, CHEBI_7726)

Set type: small molecule perturbation
Association: gene-small molecule associations by differential expression of gene following small molecule perturbation
Measurement: gene expression by L1000 assay

Increased expression (218):
TIAM1, DYNLT3, HPGDS, IKZF1, BTBD3, TCF7L2, IL6R, CPNE1, CD4, LZTFL1, CDCA4, CPN1, ABCC5, CXCL12, CASP10, TRPC1, ECM2, HMBOX1, FSD1, AQP1, ANKRD28, CMAHP, STX11, PSMB10, NLRP3,
AHR, GBP2, TRAT1, FAM124B, NAP1L3, NTM, CNTN5, PGAP4, APLP2, ZNF667, CLTB, GIMAP6, PRCC, HOXD1, PKN2, UBP1, SELL, KIAA0753, ERG, CDC20, MOK, CPVL, ITGB2, LMO2, FRMD4B,
CPOX, NUP98, SORL1, DSE, DDX50, LAMA2, ZFP30, POLR3D, EVI2A, HSPA13, SLC30A10, RPS17, PCTP, ADCY2, PRDX4, CST6, LST1, CD302, DYNC2LI1, ITGAL, IGFBP7, ADRA2A, FEZ1, ATP10A, BACH1,
BICDL1, CELF1, ADAM28, ANXA10, SERTAD2, CALCRL, PFN1, BRCA1, ELK3, TPPP3, ACAT1, PSCA, NELFA, APLNR, ITGBL1, MAP7, ANP32B, USP39, TAL1, CD93, PMPCA, SIGLEC8, VCAN, ID4, ADCY7,
VAMP8, UBL3, DENND5A, NALF1, ATP13A3, CPLANE1, PCOLCE2, ELL2, SFRP4, PLXNA2, MKS1, NUP160, CLIC1, TAGLN3, BAK1, MBOAT2, PDZD2, SCNN1B, PLAGL1, FAM184A, C6orf62, PLIN3, YIPF6, ITGB6, TMEM204,
TNFSF8, ATXN2L, PDLIM2, SPOCK1, CNTRL, MCPH1, SLCO2B1, HTR1F, GAL, AHI1, HLTF, SAMSN1, CEP170, SMPDL3A, SC5D, QSOX1, LYL1, RPL36AL, TAF1D, PAPOLG, CYP2J2, PHKA2, NFASC, ZNF606, ZNF432,
HBBP1, LOC283683, PPP6R3, RECK, FNDC3A, IL6, CERS2, DYNLL1, RBPMS, ENG, CDKN2C, ADGRG6, KCNA3, INPP5A, ATP7B, VAMP4, ZSCAN18, DIAPH1, ABCA8, LRRC40, LCAT, TTLL7, HMG20A, AUP1, CYSLTR2,
LXN, ZBED4, TBC1D22B, BCOR, PADI1, TSPAN15, PGS1, RIPK2, ABCD4, PIBF1, THBS2, JAM3, BRWD1, CD300A, TXNDC9, LRRC49, FAF1, FUT3, LMCD1, SLC35D2, MYH3, RBKS, LIF, CEP350, AIF1,
FKBP1B, TPH1, ZNF419, GLS, NOS3, PRR14, DOK2, FNBP1L, VAMP5, EPHA1, FCER1A, NEK4, ARHGEF4, RNF144A, LSM7, CCNA2, FSCN1, BST1

Decreased expression (355):
ST6GALNAC2 NFATC4 NUSAP1 CD320 APBB2 TIMM22 HSPA8 HYAL4 PRPF4 TAS2R4 GSTZ1 RPGRIP1 NUDT9 ADAM30 ADH5 PAX5 FANCE SLC7A10 DLD CLN3 PSMC2 PPP1R3A SCN4A TRMT9B EPHB3
TRIM17 SLC12A2 MTSS1 GRHPR STIMATE PCNA USP7 MAGEA8 H2AZ1 CTAG2 GRINA DNASE1L2 DCAF4 EGF AP3S2 CRYGA DIPK1A TP63 CASQ1 CENPM KCNJ9 OPRD1 IPO13 ATP6V1E1 ALG12
TAF6 NRSN2 CCDC86 ABHD6 ACTN3 KCNJ5 PSG9 KLK1 PTPRS LTK PDK2 CLCN7 CKMT2 NUDT7 CYP11B2 RUBCNL CRISP1 VPREB3 SPACA1 EPHB2 PTGDR2 MYLK HSF4 FADS3 TUBG1
SPAG11B GPNMB STEAP1 MOCS1 TSPO CKS2 NFE2L2 SLC39A6 GPX4 SPIN2A PYGM TAS2R3 EPN3 OLAH SSX7 PIAS2 SCGB1D2 TYMS CABP5 EIF2B3 KIF16B MYH1 CASP2 TMEM132A KCNC2
SVIL KIAA0319 HDHD3 ACVR2B-AS1 DGCR5 KHSRP NSUN5 BRD7P3 LRRC8E RNF186 SETD1A WNT4 KCTD14 VAC14 GLI1 AMOT INHA RBM28 INPP5J TRDN TCL6 SLC30A3 OR2B2 PDX1 ADCYAP1R1
ROGDI CADM4 LITAF CCDC106 GNB1L CHCHD3 GRID2 E2F2 PPP3R1 TMEM184B SLC26A4 PLEKHM1 PGK1 CCNJL RWDD2B CYP26B1 PGGT1B CYB561D2 LHX5 REN VEGFB SEMA3C RAPSN HRC RGP1
S100A3 MME THAP7 SPANXD LEP PAK6 OPRK1 DUSP13B YME1L1 FOXH1 SLC5A4 SHBG TBC1D4 AQP7 ANAPC13 ZMIZ2 IL26 QPCTL CRYBB1 RAB29 GABRR2 CD248 HSPB6 ELSPBP1 IRS1
OR2J2 HHIPL2 CRTC1 IGFALS STUB1 MAGEA11 UBASH3A FMOD TP53TG1 OPLAH NSUN5P1 OTOF CDH16 NPTXR MAP2 CD19 TPI1 ARVCF IQSEC1 SRPK2 PPP1R16B KDM4B FOXN1 KLHL27 GSR
FRAT1 SCAMP4 ATP2C2 PTCD1 SYCP1 CD79A FTH1 NEU3 CACNA1G LMAN1L SLC1A6 CACNG1 ADAM7 GRM6 NPRL2 PACC1 CCDC69 SLC66A1 TPM2 SLC17A7 NECAB3 MFGE8 PRKAR1B MTNAP1 AFDN-DT
ALX3 HEYL POGLUT1 KCNIP1 H2BC13 POPDC2 PSG1 F2RL3 RAB15 VPS50 RABIF VSNL1 CACNG2 PKDREJ PCDHGA3 S1PR2 GTPBP3 CERT1 MYOZ1 KLHL26 LINC00474 MANBA SLC49A3 RAP2B TIMM50
SCAMP3 ZDHHC4 MLH3 SCD OR7C1 INTS12 RHO ARID5A NYX ACSF2 MYBPC2 SMARCD3 POF1B PTPRO SOCS1 LHFPL2 ANXA2 GOT2 TIGAR AKAP5 CNTN1 HNRNPAB DTX3 CHD2 ZNF574
CUL3 MAPK11 N4BP1 CHI3L1 ABHD11 KIAA0319L RPS4Y1 AUTS2 PRKAG1 IQCK FABP3 AGMAT CTF1 CDV3 PARK7 GNAT1 ODAD2 CD72 IL21R DRICH1 TCP11 SRCAP NUBP2 SYNGR1 ECE2
B3GAT3 CENPI EDDM3A ICOSLG THRA MAOA PLAAT3 KERA RRM2 PGD PAOX TNFRSF21 CSN2 RDH5 UAP1L1 CARS2 HOXA4 SLC15A3 NXPH4 PRDM11 GJA1 HOXB1 APOBEC3B PVT1 PSG7
CERS4 ADAM20 TUT7 RFX5 ALKBH4 APMAP TRIM37 CARD14 AGK CT55 CNTNAP2 JADE2 ACTL8 SRSF6 RGS3 CRYM DCAKD UCHL1 MTNR1B SWAP70 KCNQ1 FGF21 UBAP2 MED18 NTS
UTP11 SLC19A4P CHEK2 CDH12 SNTA1
